Organism: Mus musculus
Source: Enrichr library Microbe Perturbations from GEO
Set type: genes differentially expressed after infection
Resource: http://www.ncbi.nlm.nih.gov/geo/

Up-regulated or higher (399):
Gmppa, Gbp2b, Plk3, Sel1l, Sik1, Igkv8-30, Ifit1, Pla2g2d, Fam72a, Prdx4, Ift22, Ighv14-2, Ifi205, Gm8096, Tbx21, Zfp691, Tram2, Gtse1, BC023105, Hspa2, Jchain, Ppa1, Myl4, Hs3st1, Igkv1-117,
Scimp, Mmp2, Cacna1h, Trip13, Tnfsf10, Pecr, Raet1a, Dusp14, Lilrb4a, Herpud1, Folh1, Txndc5, Derl3, Cd5l, Igkv4-59, Tigit, Ly6a, Pafah1b3, Neil1, Dnajb9, Tirap, Fcgr1, Borcs8, Dhx58, Il1r2,
Ifi213, S1pr2, Eif2ak2, Sh2b2, Ska3, Anxa4, Hmces, Sec11c, Mlkl, Igkv5-43, Galns, Ticrr, Fabp5, Enpp1, Entpd1, AI607873, Lman1, Fkbp2, Osbpl3, Dgkg, Tpi1, Mybl1, Serpina3f, LOC435333, Ifit2,
Bcat1, Havcr1, Hpse, Cxcl9, Ifng, Creld2, Ninj1, Txndc11, Ccl8, Ighv3-6, Pon3, Igkv10-96, H2-T10, Irgm1, Gbp7, Ighv1-26, Rgs13, Il1a, Trim30d, Slc66a3, Qpctl, Fzd7, Slit2, Nek6, Gcsam,
Ralgds, Cfb, Fas, Nek2, Raet1e, Ttk, Arhgef12, LOC100504608, Hid1, Iigp1b, Ssr4, Ifit3b, Rgs16, Lap3, Ifit3, Xbp1, Ly96, Mela, Fkbp11, Faxc, Gm5424, Slc25a19, Cdkl3, Sdc1, Gmppb,
Cysltr2, Pycr1, Adss1, Prmt2ip, Ighm, Lgals3, Plau, Irgm2, Slamf8, Oas1a, Ada, Nlrc5, Bst2, Igkv6-15, Stau2, Ighv1-72, Tnfrsf4, Prrg4, Syt11, Xylb, Aicda, Chst1, Atp6v0d2, Fam135a, Rab39b,
Tmem184b, Igkj1, Ern1, Slc41a1, Igkv4-68, Ell2, Gpnmb, Slpi, Cd200r4, Serpine1, Tnfrsf8, Ifit1bl2, Egr2, Fcamr, Ckap4, Usp44, Efcab3, Rexo2, Cep55, Cpeb2, Aoah, Igkv4-91, Gzmb, Bhlhe40, Sgpp2,
Tnfsf8, Lmo7, Egln3, Nr1h3, Tnfrsf17, Mzb1, Fah, Gm7609, Speer3, Ido1, Chst2, Gm1965, Slc22a15, Timp1, Gvin2, Spon1, Batf, Igkv9-120, Igk-V1, Bag3, Tox, Gm12185, Cdca2, Socs1, Nt5e,
H2-T22, Ms4a6d, Cpxm1, Mafb, Igh-VX24, Gpr160, Phf11d, Igkv1-135, Ankrd55, Nmral1, Smpdl3b, Oosp1, Mmp13, Bhlha15, Usp18, BC005685, Lrrc59, Rfc5, Icos, Hspa1b, Cdc20, Mx1, Sec24a, Gbp11, Lgals3bp,
Itgb8, Zfand2a, Igkv4-55, Igkv6-23, Gca, Rtp4, Gem, Apod, Gbp2, Tox2, Arhgap8, Lag3, Zbed3, Gbp6, Fut8, Rassf6, Eaf2, Ifi211, 2610318N02Rik, Anxa2, Oas3, Thbs2, Polh, Zbp1, Trabd2b,
Sostdc1, Slc41a2, Spp1, Pclaf, Otub2, V165-D-J-C mu, Ttc39c, BC030867, Cxcr3, Ddx60, Apoc2, Nr4a2, Adck1, Clec7a, Endou, Creb3l2, Rnf213, Man1c1, Prdm1, Nuggc, Prlr, Btnl2, Ifih1, Tppp3, Ergic1,
Havcr2, Hspa13, Igkv4-80, Sec24d, Casp4, Gla, Tspan10, Alpl, Ccl3, Zcchc18, C1qa, Ca13, Ubd, Phf11c, Erp44, Coro2b, Gzmk, Raet1d, Gm12250, Irf7, Il18bp, Xdh, Klra2, Ctla4, Plk1,
C1qc, Adamdec1, Gpm6a, Stac2, LOC637260, Entpd7, Slc31a2, Ildr1, Ighv1-53, Mapre2, Uprt, Ifi27l2a, A2m, Slc60a1, Lilrb4b, Igha, Bhlhe41, St14, Snx10, Oasl2, Mcpt8, Edem2, Kif2c, Basp1, Glp1r,
Fcgr4, Igk-V28, Igkv6-20, Erv3, Il12b, Il15, Slc7a8, Raet1b, Cdkn1a, Clec4e, Sympk, Gstt2, Mfsd2a, Rgs1, Gm4841, Cenpm, H1f10, Pgam1, Hyou1, Pdgfc, Pde7b, Plpp5, Ly6i, Ndc1, Parp12,
Ighg3, Timd2, Cst7, Iigp1c, Ms4a7, Il9r, Srprb, Acod1, Edem1, Trp53i11, Il10, Pdcd1, Sdf2l1, Tgtp1, Ifi44, Tmem106a, Prg2, Ehd3, Mx2, Phf19, Arid3a, Sccpdh, Pou2af1, Phf11a, Epcam,
Sgo2a, Slfn4, Stat1, Speer1m, Gnaz, Psat1, Tlr3, Igkc, Gpr33, Prr11, Cxcl10, Oasl1, Zdhhc2, Gadd45b, Gbp5, Il21, Usp2, Vat1, Ly6c1, Igkv8-19, Mtmr14, Manea, Gstt3, Oas2

Down-regulated or lower (201):
Tstd2, Add2, Tbrg3, Klra14-ps, Rhag, Tet1, Cldn13, Tspan33, Ache, Tlcd4, Phxr4, Mir505, Klrd1, Plek2, Pip5k1b, Retnla, Cdo1, Echdc1, Urod, Gclm, Itm2a, Fn3krp, Tlcd1, Epor, Clec4a4,
Mir687, Abcg4, Ccr9, Fech, Ca1, F930017D23Rik, Slc25a37, Slc15a2, Aldh1a1, Nxpe2, Cd209b, Ca3, Gata1, Cpox, Ermap, Klra6, Marchf8, Mboat2, Sptb, Tmcc2, Lgals12, Mirt1, Fhdc1, Adh1, Siglech,
Inhca, Hagh, Pon1, Serpina3c, Slc4a1, Gabrq, Adam23, Cd209d, Cox20, Pklr, Slc14a1, Acsl1, 9530009G21Rik, Dapl1, Snord14e, Sox6, Abcb10, C1qtnf12, Klf1, Abcg2, Dmtn, Pkhd1l1, Klra5, Mir142, Ca2,
Tfrc, Sh3tc2, Bpgm, Mir340, Trim10, Ces1d, Gulp1, Fn3k, 4632427E13Rik, Ghr, Mir144, Pcx, Pcdh18, Rapgef4, Cd46, Ccr3, Txk, Stx2, Dhrs11, Nnat, Sh3yl1, Pheta2, Trim58, Stmn2, Pdzk1ip1,
Nqo1, Cdr2, Slc16a10, Txnrd2, Fabp4, Gch1, Ahsp, Retn, Hmbs, St8sia1, Scn7a, Klra19, Fbxo30, Il22ra2, Snca, Klra4, Klra20, Ypel4, Ogn, Adgrl3, Klra22, Klra3, Prkar2b, Hemgn, Snord37,
Lrat, Slc22a23, Rhd, A530021J07Rik, Slc38a5, Klri2, Mylk3, Ift80, Glb1l2, Mageb16-ps1, Abcb4, Gstm5, Ncr1, Tfdp2, Tmem86b, Ces2g, Mir15b, Cfd, Gypa, D230041D01Rik, Aqp1, Tspan8, Trat1, Spire1, Ppox,
Cidec, Pnet-ps, Stom, Alas2, Mfsd2b, Lypd6b, Dennd2c, Ank1, Igfbp5, Cyp2e1, Nfe2, Agtr1a, Dgat2, Scrn3, Dnajb3, Mgst3, Sowaha, Slc6a9, Trgv4, Cd163, Epb42, Mmp12, Gfi1b, Ranbp10, Adipoq,
Snord14d, Tmem45b, Tspo2, Tac2, St3gal5, Pi4k2b, Slc43a1, Thrsp, Klrb1c, Atp1b1, Btnl10, Reep6, Spta1, Klri1, Efemp1, Cox11, Chac2, Ctse, Gpd1, Klra9, Kel, Slc25a21, Cd209a, Uros, Marco,
Ccdc80

Gene set: lymphocytic choriomeningitis virus_mouse_spleen_GDS4556_microbe:104
Study: GDS4556
